acenocoumarol-1394
Homo sapiens, Harmonizome dataset CMAP Signatures of Differentially Expressed Genes for Small Molecules

Set type: small molecule perturbation
Association: gene-small molecule associations by differential expression of gene following small molecule perturbation
Measurement: gene expression by microarray

Increased expression (99):
ACAA2, ANKRD12, ANKRD40, AP1S1, AQP8, ATP2C1, ATR, BNIP1, CAND1, CASD1, CCNG2, CHEK1, CIITA, CRYM, CUL5, CYP27B1, DBN1, DDX28, DERL1, DERL2, DNAJC3, DUS2, DYRK2, ELOB, EMC1,
ERG28, FASTK, FBXW11, FCHO1, GABBR1, GPX2, GTF2H2B, ICAM1, IFIT3, INTS14, KCTD2, KRAS, KRI1, LTN1, MBD4, MBD5, MBTD1, MED13L, MED6, MFN1, MID2, MINDY1, NBEAL2, NFX1, NPRL3,
NR2F6, NUFIP1, NVL, OCRL, ODF2, PBXIP1, PCIF1, PCSK7, PGRMC1, PIP4K2B, PPM1A, PRDM11, PUS7L, RANBP10, RASSF4, RBM34, RPS14P3, SAP30, SCAMP1, SEC14L4, SECISBP2L, SMAD5, SMARCC1, SMC2, SMPD2,
SNRPF, SPTAN1, SRP72, STXBP1, TAF12, TASOR, THBS3, TLE3, TRADD, TSEN2, TSPAN3, TTC3, TULP4, USP46, VPS26C, WDR13, WDR46, WDR48, WIPF2, YIPF6, ZDHHC6, ZNF337, ZNHIT2, ZSWIM8

Decreased expression (100):
- ACAP2 (ArfGAP with coiled-coil, ankyrin repeat and PH domains 2)
- ACYP2 (acylphosphatase 2)
- AP1B1 (adaptor related protein complex 1 subunit beta 1)
- APBB3 (amyloid beta precursor protein binding family B member 3)
- APOC4 (apolipoprotein C4)
- ARFGAP3 (ARF GTPase activating protein 3)
- ASAP1-IT1 (ASAP1 intronic transcript 1)
- ATP1B3 (ATPase Na+/K+ transporting subunit beta 3)
- ATP6V1H (ATPase H+ transporting V1 subunit H)
- BBOF1 (basal body orientation factor 1)
- BCKDK (branched chain keto acid dehydrogenase kinase)
- C6orf47 (chromosome 6 open reading frame 47)
- CA7 (carbonic anhydrase 7)
- CATSPERZ (catsper channel auxiliary subunit zeta)
- CCDC25 (coiled-coil domain containing 25)
- CD151 (CD151 molecule (Raph blood group))
- CDK5 (cyclin dependent kinase 5)
- CHRNA2 (cholinergic receptor nicotinic alpha 2 subunit)
- CHRNB2 (cholinergic receptor nicotinic beta 2 subunit)
- CHST2 (carbohydrate sulfotransferase 2)
- CIDEB (cell death inducing DFFA like effector b)
- COPS7B (COP9 signalosome subunit 7B)
- COX6A2 (cytochrome c oxidase subunit 6A2)
- DCAF10 (DDB1 and CUL4 associated factor 10)
- DIP2A (DIP2 acetate--CoA ligase A)
- DOK2 (docking protein 2)
- DPF3 (double PHD fingers 3)
- EDAR (ectodysplasin A receptor)
- EDEM2 (ER degradation enhancing alpha-mannosidase like protein 2)
- ELSPBP1 (epididymal sperm binding protein 1)
- FAM114A2 (family with sequence similarity 114 member A2)
- FAM53B (family with sequence similarity 53 member B)
- FBXL6 (F-box and leucine rich repeat protein 6)
- FRAT1 (FRAT regulator of Wnt signaling pathway 1)
- GDAP2 (ganglioside induced differentiation associated protein 2)
- GNG3 (G protein subunit gamma 3)
- GTPBP6 (GTP binding protein 6)
- IL2RB (interleukin 2 receptor subunit beta)
- INF2 (inverted formin 2)
- IRF2BP1 (interferon regulatory factor 2 binding protein 1)
- KCNMB1 (potassium calcium-activated channel subfamily M regulatory beta subunit 1)
- KCTD15 (potassium channel tetramerization domain containing 15)
- KCTD3 (potassium channel tetramerization domain containing 3)
- KLF13 (KLF transcription factor 13)
- LACTB2 (lactamase beta 2)
- LINC00339 (long independently transcribed non-coding RNA 339)
- LOC642236
- LPAR6 (lysophosphatidic acid receptor 6)
- LTB (lymphotoxin beta)
- MAP7D3 (MAP7 domain containing 3)
- MAPK3 (mitogen-activated protein kinase 3)
- MBIP (MAP3K12 binding inhibitory protein 1)
- MCUB (mitochondrial calcium uniporter dominant negative subunit beta)
- MED17 (mediator complex subunit 17)
- MED9 (mediator complex subunit 9)
- MMP2 (matrix metallopeptidase 2)
- MPP3 (MAGUK p55 scaffold protein 3)
- MRM1 (mitochondrial rRNA methyltransferase 1)
- NECAB3 (N-terminal EF-hand calcium binding protein 3)
- NIP7 (nucleolar pre-rRNA processing protein NIP7)
- NRBP1 (nuclear receptor binding protein 1)
- NXPH3 (neurexophilin 3)
- P2RY6 (pyrimidinergic receptor P2Y6)
- PADI1 (peptidyl arginine deiminase 1)
- PHF21A (PHD finger protein 21A)
- PIGR (polymeric immunoglobulin receptor)
- PIK3R5 (phosphoinositide-3-kinase regulatory subunit 5)
- PLEKHM2 (pleckstrin homology and RUN domain containing M2)
- PMM1 (phosphomannomutase 1)
- PSKH1 (protein serine kinase H1)
- PTPN4 (protein tyrosine phosphatase non-receptor type 4)
- PTPRCAP (protein tyrosine phosphatase receptor type C associated protein)
- RIN1 (Ras and Rab interactor 1)
- RPS27A (ribosomal protein S27a)
- SFMBT1 (Scm like with four mbt domains 1)
- SH2B2 (SH2B adaptor protein 2)
- SLC27A3 (solute carrier family 27 member 3)
- SRRD (SRR1 domain containing)
- STK39 (serine/threonine kinase 39)
- STN1 (STN1 subunit of CST complex)
- SUSD6 (sushi domain containing 6)
- TAC3 (tachykinin precursor 3)
- TERT (telomerase reverse transcriptase)
- TLR2 (toll like receptor 2)
- TMA16 (translation machinery associated 16 homolog)
- TMBIM4 (transmembrane BAX inhibitor motif containing 4)
- TTC4 (tetratricopeptide repeat domain 4)
- UBE2NL (ubiquitin conjugating enzyme E2 N like (gene/pseudogene))
- UPF3B (UPF3B regulator of nonsense mediated mRNA decay)
- VPS37B (VPS37B subunit of ESCRT-I)
- VPS39 (VPS39 subunit of HOPS complex)
- WASF2 (WASP family member 2)
- WDR19 (WD repeat domain 19)
- WDR7 (WD repeat domain 7)
- XBP1 (X-box binding protein 1)
- ZMIZ1 (zinc finger MIZ-type containing 1)
- ZNF274 (zinc finger protein 274)
- ZNF562 (zinc finger protein 562)
- ZNF8 (zinc finger protein 8)
- ZXDC (ZXD family zinc finger C)
